# BRD-K27630941_N-(2-methoxyphenyl)-4-morpholino-6-(pyrrolidin-1-yl)-1,3,5-triazin-2-amine hw-gc-act01_HT29_24.0_h_10.0_um

Organism: Homo sapiens
Source: Harmonizome dataset LINCS L1000 CMAP Signatures of Differentially Expressed Genes for Small Molecules
Set type: small molecule perturbation
Association: gene-small molecule associations by differential expression of gene following small molecule perturbation
Measurement: gene expression by L1000 assay

Increased expression (34):
1060P11.3, ACLY, AKR1B10, AMDHD2, APOD, CD24, CDH1, CLGN, CRISP3, CXADR, CXCL14, CXCL8, CYP4B1, CYTL1, DNAJC15, DSG2, EEF1A2, FABP7, FCHO1, GRB10, HMOX1, IDI1, IGLL1, KRT14, KRT16,
LAPTM4B, LDOC1, MSMO1, NQO1, PTGER3, SLC7A11, SQSTM1, TPD52, VCAM1

Decreased expression (35):
- BPHL (biphenyl hydrolase like)
- CCN1 (cellular communication network factor 1)
- CD46 (CD46 molecule)
- COL1A2 (collagen type I alpha 2 chain)
- COL5A2 (collagen type V alpha 2 chain)
- DCN (decorin)
- DHFR (dihydrofolate reductase)
- DMD (dystrophin)
- DUSP6 (dual specificity phosphatase 6)
- EMP1 (epithelial membrane protein 1)
- FEZ1 (fasciculation and elongation protein zeta 1)
- GADD45B (growth arrest and DNA damage inducible beta)
- GATM (glycine amidinotransferase)
- HBB (hemoglobin subunit beta)
- ID4 (inhibitor of DNA binding 4)
- NID1 (nidogen 1)
- OBSL1 (obscurin like cytoskeletal adaptor 1)
- PCLAF (PCNA clamp associated factor)
- POSTN (periostin)
- PRAME (PRAME nuclear receptor transcriptional regulator)
- PTK2 (protein tyrosine kinase 2)
- RBPMS (RNA binding protein, mRNA processing factor)
- REEP1 (receptor accessory protein 1)
- SERPINF1 (serpin family F member 1)
- SNCA (synuclein alpha)
- SPARC (secreted protein acidic and cysteine rich)
- THBS1 (thrombospondin 1)
- TIMP1 (TIMP metallopeptidase inhibitor 1)
- TIMP3 (TIMP metallopeptidase inhibitor 3)
- TMT1A (thiol methyltransferase 1A)
- TUBB6 (tubulin beta 6 class V)
- TXNIP (thioredoxin interacting protein)
- VCAN (versican)
- WFDC2 (WAP four-disulfide core domain 2)
- ZNF652 (zinc finger protein 652)
